# Belumosudil (mesylate)_MIA PaCa-2

Organism: Homo sapiens
Source: Harmonizome dataset Tahoe Therapeutics Tahoe 100M Perturbation Atlas
Set type: drug perturbation
Association: gene-drug perturbation associations by differential expression of gene following drug perturbation
Measurement: gene expression by RNA-seq

Belumosudil (mesylate) perturbation in MIA PaCa-2 cell line (Tahoe Therapeutics)

Increased expression (100):
GPRC5A, STAT1, ERRFI1, H1-0, BIRC3, SDC4, RPS12, DDX60L, UBC, RIGI, EIF2AK2, WARS1, FMNL2, PARP14, ADAR, NPM1, PLEKHA4, PTPN12, IFIT3, SP100, KLF6, RUNX1, BIRC2, HDAC9, KMT2E,
PRRC2C, TP63, PNPT1, RPL4, RAB27B, OAS3, SPATS2L, RPL13A, EIF4G2, IFIH1, TPM3, SPIDR, OAS2, ERBIN, AHNAK, RAD51B, DYNC1H1, TOP2A, IQCJ-SCHIP1, VMP1, TXNIP, PTK2, GTF2I, ENO1, RSRC1,
BAZ1B, XAF1, IMMP2L, NCOR1, SMURF2, IFIT2, NCKAP1, XPO1, ENAH, SMYD3, THOC2, POLA1, EREG, MNAT1, ASAP1, ADGRG6, RPS18, NUCKS1, TOP1, BRD2, LUC7L3, PHIP, CAPRIN2, QKI, ANKFY1,
LRBA, TBL1XR1, EEF1A1, RTN4, DIAPH3, NF1, RSAD2, DENND5A, RPS2, BHLHE40, CDKAL1, DNAH14, NSD1, ZNFX1, KPNA4, MT1X, TRIM44, USP24, CRIM1, BRAF, KMT2C, HIVEP3, RLF, SQSTM1, RPS6KA3

Decreased expression (100):
VIM, GAPDH, HSP90B1, PTMA, HSPA5, TMSB10, GBE1, NFAT5, CD44, TMSB4X, SCD, CANX, CADM2, RPL35A, TM4SF1, SLC38A2, SLC4A7, EFNA5, HMGA1, P4HB, ARHGAP5, CSMD3, MACF1, TPT1, LRRFIP1,
HSP90AA1, TMEM123, LOXL2, EHBP1, MYOF, DOCK11, ZFP36L1, ACTG1, SRGN, LOC112694756, PGK1, VCL, GNB1, HDLBP, CALR, NR2F1, PDIA3, SDK1, EPHA4, ERO1A, KTN1, CLIP2, FTL, RPS8, POTEF,
KPNB1, FBXO11, RASSF8, DENND1A, GNPDA1, SERPINE1, CAVIN1, CAPN2, RPL34, MAP1LC3B, LMAN1, ANKRD12, DST, RPL8, RPS25, NHSL1, RAI1, RPS16, RABGEF1, NEK10, TPM4, PTPRF, STK17A, ENO2, HSP90AB1,
SPDYA, RACK1, TTC3, RPS19, RPL7A, RPL31, SEMA3C, RAB7A, S100A10, TUBB6, INTS6, PLIN2, BZW1, S100A9, PKM, LGALS3, SEC31A, EGR1, APOLD1, EEF2, PGM3, HM13, WASF2, KRT18, EGFR
